Roxadustat_NCI-H2030
Homo sapiens, Harmonizome dataset Tahoe Therapeutics Tahoe 100M Perturbation Atlas

Roxadustat perturbation in NCI-H2030 cell line (Tahoe Therapeutics)

Set type: drug perturbation
Association: gene-drug perturbation associations by differential expression of gene following drug perturbation
Measurement: gene expression by RNA-seq

Increased expression (100):
RPS4Y1, HNRNPA2B1, CRIM1, PPP3CA, NPM1, APP, DYNC1H1, TRIO, AHNAK, HSP90B1, TXNRD1, SPTBN1, PABPC1, PCBP2, WDR43, TPD52, PAWR, TOP2A, PARD3, KDM3A, ITGB1, HSP90AB1, HSPA5, RPL4, TPM3,
AP2B1, LPP, RERE, ECT2, MLLT10, UBASH3B, PUM1, RBM39, PTP4A1, ZFAND3, FMNL2, PPP2R2A, CHN1, EEF2, DNAJC5, ZNF292, SYNCRIP, CNOT1, PM20D1, DYRK1A, SLC2A3, HNRNPA1, EIF4A1, PRKDC, MACF1,
XPO1, SNRNP200, HSPA8, ERRFI1, RPS3, ENO1, UBR5, EWSR1, ADAM9, EIF4A2, KIF5B, YBX1, PLOD2, PFKP, SLC38A2, SREK1, EIF3A, HNRNPH1, MYH9, NUP58, CSDE1, HNRNPH3, HYOU1, ANLN, USP3,
CANX, YWHAZ, YME1L1, PKM, RPL3, DDAH1, TBL1XR1, CTNNA1, MARCHF6, FXR1, CCNY, STAT3, NCKAP1, FNBP1L, HNRNPA3, RPS12, CASC3, NEDD4L, LRPPRC, CCT5, PTK2, YTHDC1, LANCL1, RBPJ, CTNNB1

Decreased expression (100):
GAPDH, MT2A, FTL, PITPNC1, FTH1, PDE4D, ROBO2, IGFBP3, S100A6, IGF2, THSD4, EIF1, ACTG1, RPLP1, STC1, KYNU, COXFA4L3, TFPI, EGR1, HLA-B, GLIS3, RPS15, PYGL, HMGB1, NRG1,
CCL5, PFN1, ARHGAP26, ITGA2, PHLDB2, OSMR, BASP1, CDK13, MARCKS, RPS29, NNMT, TRIP11, MT1X, RPS5, IER3, S100A10, LRP10, TM4SF1, ZBTB20, NUMB, SOS1, CYP1B1, ASTN2, CALM1, BMPR2,
TBCA, PNRC1, NBEAL1, EDIL3, RPL35A, SRGN, LGALS1, RPS23, ALCAM, RPS20, EIF4G3, PSMA7, RALGAPA1, RPL8, FAM177A1, MYO1E, CREBBP, TIMP1, CSGALNACT1, RPL34, ZNF609, DHRSX, LOC102724023, ATG7, BTG1,
SERPINE2, GPHN, UBXN4, CXCL1, TRMT112, VIM, RPL28, IMMP2L, HMGA2, ITPR2, PRKD1, MAML3, LAMC2, KCNMA1, MAP7, MTHFD2L, DST, MAP1LC3B, S100A11, PACS1, EHBP1, ANGPTL4, B2M, TNFAIP8, FOXP1
